Organism: Homo sapiens
Source: Harmonizome dataset Tahoe Therapeutics Tahoe 100M Perturbation Atlas
Set type: drug perturbation
Association: gene-drug perturbation associations by differential expression of gene following drug perturbation
Measurement: gene expression by RNA-seq

Increased expression (100):
NAMPT, HYCC1, TENT5A, NRXN3, CDH13, EGFR, ATP13A3, TRIO, TIMP3, GRB10, PPP1CB, ROBO1, RAB1A, SLC2A1, KCNMA1, PLOD2, ANXA5, NR3C1, PDPK1, ERRFI1, MACF1, SPARC, CYLD, FAM13A, PHLDA1,
TNIP1, COL1A2, IL6, PTPRM, RNF145, HOOK2, SEMA5A, AKAP9, UBE2D3, ERO1A, CXCL8, ELL2, SAMD4A, PPFIBP1, SPTBN1, ITGA5, HSPA5, RABGEF1, APOL2, RAD23B, STC2, PAG1, AUTS2, RAB2A, TENT2,
PDIA6, TNS3, FNDC3B, WTAP, RASA2, PSD3, KDM6A, JARID2, KAZN, SLC41A2, CNOT1, PDIA5, PTK2, GLS2, ARIH1, KDM5B, ARFGEF2, NECTIN3, COL6A3, SPAG9, SEPTIN9, FNDC3A, BBS9, HAPSTR1, NCKAP1,
C1D, RAP1B, HELZ, GFPT1, WDFY2, ITPR3, NEDD4L, COPA, ETS1, WASF2, F11R, SOX5, PID1, CASK, VIM, FRMD4A, LDHA, ATP2C1, ARHGAP24, B4GALT1, YME1L1, ZMIZ1, SCD, NAV3, RHOA

Decreased expression (100):
- MT2A (metallothionein 2A)
- GAPDH (glyceraldehyde-3-phosphate dehydrogenase)
- IGFBP7 (insulin like growth factor binding protein 7)
- B2M (beta-2-microglobulin)
- PTMA (prothymosin alpha)
- MBD5 (methyl-CpG binding domain protein 5)
- FN1 (fibronectin 1)
- TPT1 (tumor protein, translationally-controlled 1)
- IGFBP3 (insulin like growth factor binding protein 3)
- LGALS1 (galectin 1)
- SMYD3 (SET and MYND domain containing 3)
- ANLN (anillin, actin binding protein)
- AKAP12 (A-kinase anchoring protein 12)
- TFPI (tissue factor pathway inhibitor)
- FTL (ferritin light chain)
- HSP90AA1 (heat shock protein 90 alpha family class A member 1)
- TOP2A (DNA topoisomerase II alpha)
- H3-3B (H3.3 histone B)
- LOX (lysyl oxidase)
- HSP90B1 (heat shock protein 90 beta family member 1)
- NUCKS1 (nuclear casein kinase and cyclin dependent kinase substrate 1)
- NPM1 (nucleophosmin 1)
- BCAS3 (BCAS3 microtubule associated cell migration factor)
- RBFOX2 (RNA binding fox-1 homolog 2)
- RAD51B (RAD51 paralog B)
- MKI67 (marker of proliferation Ki-67)
- PRELID2 (PRELI domain containing 2)
- STAT3 (signal transducer and activator of transcription 3)
- RPL17-C18orf32 (RPL17-C18orf32 readthrough)
- DCBLD2 (discoidin, CUB and LCCL domain containing 2)
- ARL6IP1 (ARL6 interacting reticulophagy regulator 1)
- IARS1 (isoleucyl-tRNA synthetase 1)
- DIAPH3 (diaphanous related formin 3)
- SERPINE1 (serpin family E member 1)
- HLA-B (major histocompatibility complex, class I, B)
- RPS5 (ribosomal protein S5)
- PTN (pleiotrophin)
- MEF2A (myocyte enhancer factor 2A)
- RPL11 (ribosomal protein L11)
- RACK1 (receptor for activated C kinase 1)
- RBM6 (RNA binding motif protein 6)
- TMSB10 (thymosin beta 10)
- TMSB4X (thymosin beta 4 X-linked)
- MTPN (myotrophin)
- RSF1 (remodeling and spacing factor 1)
- COL6A1 (collagen type VI alpha 1 chain)
- LRBA (LPS responsive beige-like anchor protein)
- SCLT1 (sodium channel and clathrin linker 1)
- PTPN14 (protein tyrosine phosphatase non-receptor type 14)
- HMGA2 (high mobility group AT-hook 2)
- PICALM (phosphatidylinositol binding clathrin assembly protein)
- RPS16 (ribosomal protein S16)
- CKAP5 (cytoskeleton associated protein 5)
- GNAS (GNAS complex locus)
- STAT1 (signal transducer and activator of transcription 1)
- SMG6 (SMG6 nonsense mediated mRNA decay factor)
- ANKRD12 (ankyrin repeat domain 12)
- EXT1 (exostosin glycosyltransferase 1)
- RPLP2 (ribosomal protein lateral stalk subunit P2)
- PDLIM5 (PDZ and LIM domain 5)
- RPL26 (ribosomal protein L26)
- MBNL1 (muscleblind like splicing regulator 1)
- EIF1 (eukaryotic translation initiation factor 1)
- PRPF40A (pre-mRNA processing factor 40A)
- STC1 (stanniocalcin 1)
- ADAMTS6 (ADAM metallopeptidase with thrombospondin type 1 motif 6)
- RPL35A (ribosomal protein L35a)
- CKAP2 (cytoskeleton associated protein 2)
- HSPD1 (heat shock protein family D (Hsp60) member 1)
- ARHGEF12 (Rho guanine nucleotide exchange factor 12)
- OGA (O-GlcNAcase)
- EGR1 (early growth response 1)
- EFCAB14 (EF-hand calcium binding domain 14)
- HNRNPU (heterogeneous nuclear ribonucleoprotein U)
- HSPA8 (heat shock protein family A (Hsp70) member 8)
- PABPC1 (poly(A) binding protein cytoplasmic 1)
- PDIA4 (protein disulfide isomerase family A member 4)
- PTGES2 (prostaglandin E synthase 2)
- ZNF736 (zinc finger protein 736)
- RPS6 (ribosomal protein S6)
- FNBP1 (formin binding protein 1)
- IGF2BP3 (insulin like growth factor 2 mRNA binding protein 3)
- PCCA (propionyl-CoA carboxylase subunit alpha)
- RPL32 (ribosomal protein L32)
- MAP1B (microtubule associated protein 1B)
- MARCHF7 (membrane associated ring-CH-type finger 7)
- FUS (FUS DNA/RNA binding protein)
- PRKDC (protein kinase, DNA-activated, catalytic subunit)
- ATRX (ATRX chromatin remodeler)
- UBXN4 (UBX domain protein 4)
- CDR2 (cerebellar degeneration related protein 2)
- HMGB1 (high mobility group box 1)
- TXNIP (thioredoxin interacting protein)
- P4HA1 (prolyl 4-hydroxylase subunit alpha 1)
- WDPCP (WD repeat containing planar cell polarity effector)
- HSP90AB1 (heat shock protein 90 alpha family class B member 1)
- KIF5B (kinesin family member 5B)
- ACTG1 (actin gamma 1)
- RBPJ (recombination signal binding protein for immunoglobulin kappa J region)
- HMGB2 (high mobility group box 2)

Gene set: Sildenafil_SW 1088
Sildenafil perturbation in SW 1088 cell line (Tahoe Therapeutics)
